# LJP008 HA1E 24H-BIX-01294-1.11

Organism: Homo sapiens
Source: Enrichr library LINCS L1000 Chem Pert
Set type: genes differentially expressed after treatment with a drug or compound
Resource: https://clue.io/

Up-regulated or higher (68):
ABCG1, AKR1C3, ANO10, ANPEP, BCAT1, BGN, C5AR1, CCND2, CD36, CD52, CD9, CDC50B, CDH1, CXADR, CXCL12, DLK1, DPYSL3, DSP, FABP1, FABP4, FABP5, FEZ1, GASK1B, GATA3, GATM,
GRB10, HBB, HEPH, IFI27, IL1R2, ISG15, ITGA6, JAG1, JCHAIN, KCTD12, LTF, LYZ, MAFB, MAL, MAOB, MAPK13, MX2, NAP1L3, NEBL, NGRN, NMU, NTRK2, PCK1, PKIA, PLBD1,
PLCB3, POSTN, PSPH, PXMP2, QPCT, RGS4, SEMA5A, SLC1A1, SOX9, SRGN, TCF4, THBS1, TLR4, TRBC1, VCAN, VDAC1, WARS1, XIST

Down-regulated or lower (38):
LY6E, ITGA4, SPRY1, CPM, IARS2, MMP9, CITED2, MDFIC, ABCF1, ELK3, NR4A2, STC1, SFRP4, H1-2, CMAHP, PIK3C2B, PLK2, ENPP2, CD81, DDX17, BCAM, SCGB2A1, TPSAB1, IFITM2, GDF15,
TGFBR2, TPSB2, FOLR1, SLPI, IFITM3, STOM, FBLN1, MAP4K4, NHERF1, PPL, PLTP, NUP85, SFRP1
